SRF KD HUMAN GSE22606 CREEDSID GENE 2323 UP
Homo sapiens, ChEA3 benchmark signatures

Content: genes that go up after a single transcription factor is knocked out, knocked down or overexpressed (GEO study)

Genes (296):
TNFSF15, SYNGR3, DPYSL2, ATP13A3, GNPDA1, PAN2, CKS1B, TAX1BP3, NDC80, UGT2B28, FADS1, IGFBP3, TK1, MAPKAP1, SLC6A6, TTC19, TPRA1, HMMR, RANBP3L, NXT1, TPX2, RFX6, PUS1, ZNF211, NUAK1,
TNFAIP1, ENO2, MTMR6, FRAT2, AGPS, SOX11, E2F8, ASAP2, SAR1B, TRAPPC6A, MSMB, DGKH, S100P, KIF2C, PIBF1, UBE2C, FSIP1, ZNF300, UHRF1, STAC, DAXX, RILPL2, NAA40, AMPD2, IL1RN,
NTS, FSCN1, RNASE4, SACK1D, MND1, DHX33, SAMD13, SNHG5, TIMP2, HMG20A, ESPL1, KIF11, MT1H, MT1G, GPER1, ZNF286B, DDX23, TP53, MAPK8IP3, SEC23A, CENPC, HEPACAM, ADRA2A, CLDN12, GNG13,
PRC1, VASH2, CENPA, PCLAF, PRPF3, MBD2, TUBA1A, ZFP69B, CD24, MRGBP, CDCA8, USP36, KIF4A, SLC41A3, SFXN1, AMOTL2, YRDC, TTTY15, NUDT5, TSLP, PTTG1, CKS2, CDCA3, EMB, TUBB6,
ZNF165, DUT, DHTKD1, RSAD1, CSGALNACT1, CCDC83, NCAPD2, ADORA2B, CENPV, SATB2, SPAG5, FKBP14, WDR82, MYBL2, ANG, MT1F, ICE1, CNBD1, GOLT1B, THRB, BZW2, PPP6R3, GCN1, RAB36, NRARP,
ATP11C, PLK1, SGO2, BDNF, TOP2A, DNAJC12, ARHGAP19, LINC00294, TCAF1, CELSR2, IL17RB, NUF2, UGDH, KLHL24, BMAL1, ASPNAT, CYB5R4, OTUD3, SLC31A1, NMU, TENT4A, ACTRT3, MYNN, METRNL, TTC31,
POMP, RAD51AP1, SPATA2, PLP2, ARHGAP20, ZNF177, PRKX, VPS26C, SOX9, ZBTB8A, GABARAPL1, KLHL7, BAX, STARD4, CDC42EP3, ANP32E, APPL1, ASZ1, CDCA5, CRLF3, SIPA1L2, QSER1, PIMREG, SMIM3, STRAP,
MTF1, REG4, RUMY4, OAT, KIF20A, PPIL3, TM7SF3, LRRC8D, GPR63, BUB1B, TULP4, DLEU2, NDUFAF4, MT1X, SLC37A3, LMNB1, TFF1, NUDT21, SLC26A2, HSPA4L, FOXM1, SYPL1, BID, MAD2L1, RAC1,
SLC4A11, SAPCD2, CRIPAK, LMNB2, CDC6, CEP170, MAL2, BIRC5, TMSB15A, CCNB1, SMARCA5, CGN, PSRC1, COX7B2, DROSHA, GABARAPL3, BNIP2, DBF4, GGH, DEPDC1, COPZ1, MDK, DET1, HILPDA, RAP2C,
SEPTIN3, HJURP, CENPF, N4BP2, CCDC78, ZBTB43, PLA2G2A, DGAT1, DYRK2, MT2A, SNHG3, HMGN4, MNX1, CACNA2D2, HOXC9, SNHG14, KLF4, NBPF1, COL5A2, ELAVL1, DFFB, FAR2P2, GRAMD1C, POLR3D, ATP1B1,
ZNF559, SPC25, FOXD1, MT1HL1, PDP1, NUSAP1, TTK, GRPEL2, DUSP5, TSHZ3, CKAP2L, CAMK2N1, IL36G, PAPSS1, MELK, PTP4A2, LGALS3BP, CHUK, PBK, GCG, PRRG4, C1QTNF6, DLGAP5, CLU, LINC00472,
POGLUT2, CPNE1, MASTL, PXDN, RRM2, PXYLP1, GLDC, GEMIN5, TTC13, HMOX1, DEPDC1B, MALL, CEP55, CDC20, SOCS2, RAVER1, ANLN, OIP5, KIF15, GLYR1, SLC7A5
